Organism: Homo sapiens
Source: Enrichr library RNAseq Automatic GEO Signatures Human
Set type: genes differentially expressed between conditions of a GEO RNA-seq study

Up-regulated or higher (250):
SMTN, PSMB3, RPL31, SYNGR2, CDK5RAP3, COL4A6, FKBP10, SEMA6B, RPL13A, WDR74, IMPDH2, OSGEP, RPL8, STK25, OAZ1, FRMD8, SURF4, AL513122.2, STAT2, TNIP1, GPSM1, ANAPC1, ICAM2, SSR4, CD63,
CXCL6, AXL, PLOD3, ATG9A, FAAP100, GANAB, MAU2, HINT1, SPSB3, CBX6, RPS20, TRIM28, ZBED1, RPS3, SPCS1, EIF6, EML3, PLAU, RANGAP1, BZW1, QSOX1, RBCK1, SIRT2, NDUFA11, POLR2L,
PGAP6, PGS1, MAP3K11, SNRPN, RPS11, HERC2P2, GNB2, ADAM15, PILRB, PLEKHG5, RPL34, HLA-C, SKIC2, DIPK1B, INPPL1, NAPA, AEN, MBOAT7, EHD1, HGS, MYBBP1A, NELFB, CCT7, CDKN1A, FIS1,
CTTN, HLA-A, PPP1R14B, RFX5, PPM1F, RPS19, EHD4, HPS1, PGF, MED24, RPS2P5, TMED1, USP5, HDAC7, NOL6, MGLL, PTCD3, HLA-B, CDH11, UBE2L6, ZDHHC8, DCAF15, TLE5, SZRD1, PSMB5,
PRDX5, PLCG2, AUP1, JADE2, SHC3, FCGRT, SUMF2, CLPTM1L, DNAJC5, TNFRSF10B, GATD1, CAVIN1, TECPR1, PKD1, ORAI2, TMEM256-PLSCR3, ITGA10, RNASE1, DVL1, PREX1, UAP1L1, LYPLA2, PLK3, PACS2, EEF1G,
PLK2, LAMA5, RPL18, ATXN7L3, PLPP3, NBEAL2, RPL27, RPSA, STAB1, RPL30, PSAP, ARPC1B, RPS10, GBA2, CD81, HELZ2, GOLGA8B, FKBP8, ECHDC2, DDIT4, EIF1AD, EPHA2, URB1, MPG, EGFL7,
MEST, PTDSS1, SEC61B, CIRBP, TCIRG1, TRMT112, AKT1, UQCRC2, TM2D1, MRPL10, GIPC1, RPLP0, ANAPC5, RPS5, RPL32, RPL3, LDHB, EGLN2, CERCAM, TUFM, ATP5IF1, BST2, EVL, RPS3A, RNH1,
IRF9, RPL22, RETREG2, GUK1, RHPN1, EPHB4, MAN2C1, ITPR3, SBF1, SLC39A13, LIG1, MAP3K3, ENO1, PPP6R2, PPP4C, GRN, RNF121, EIF3F, EIF3I, ACVRL1, RPL41, HARS1, ALDH18A1, CAPN2, ADAMTS1,
ARFRP1, ADAMTS4, CNOT12, PGK1, REPIN1, GSDMD, TNFSF4, MAPK9, GIGYF1, RACK1, SLC25A29, RPL9P8, HYI, ELOB, DDB1, ZNF512B, LZTR1, AMOTL2, BCAP31, COX4I1, TOMM34, PBXIP1, DENND4B, ULK3, ARPC4,
RIMBP3C, POLDIP2, FAU, RPS7, MROH1, RUVBL2, MBD3, APRT, APH1A, NFATC4, VPS4A, IFRD2, BRI3, LMF2, HYAL2, RAB11FIP5, COL18A1, RPL13, RPS18, IRAK1, HMG20B, SNRNP70, HAX1, PPP2R1A, RPL18A

Down-regulated or lower (250):
ERO1A, CACNA2D1, CCDC68, BRD4, RAB7A, USP34, RSF1, MSX1, KIFBP, SMARCC1, ATN1, IGF2, PICALM, SEC63, ARID1A, DMAC2, HIPK3, TLK1, ADGRL4, HNRNPA3, KLF7, RBM33, YLPM1, AKAP12, BNIP3L,
REEP5, OGA, AKAP9, R3HDM2, SHISA3, NOMO3, MKI67, MT-ATP6, ZNF836, RP11-113I24.1, AZIN1, ZC3H13, BPTF, CREB3L1, CDCA7L, RASSF8, COL6A3, ANP32B, NFAT5, FAM120A, CHAMP1, RNF150, RPL36AL, TERF2IP, NFIC,
RP11-717K11.2, BMPR2, SP2, RAPH1, SSH2, AAK1, STT3A, RNASEH2B, GAB1, EIF4EBP2, DCTN6, ATXN2, SCUBE1, UBE2V1, MAP1B, MTRNR2L3, MINAR2, SEMA3D, SAMD8, SRR, ASNSD1, ARHGAP17, PRKACA, AP3S1, MAP7D3,
MT-ND1, QSER1, POLR2A, MIA3, MRTFB, MTRNR2L10, ELK4, NSRP1, MAPRE2, RFX7, KLF12, S100A11, PARD6B, NEXN, SIN3A, NDFIP1, ZFHX4, FRG1CP, HSPA5, TMEM14B, OR2C3, CREB3L2, SDC3, DAG1, LATS1,
SRCAP, FBXO48, MT-ND4, KMT2E, SLC16A7, TPM4, RIPOR1, ABI3BP, RUFY2, USP24, SERINC1, ZNF664, TSLIG3B, NCOA6, SAP130, RBMS1, BTBD7, MTATP6P1, FOXP4, TCF7L2, CCNG1, NUFIP2, CMIP, PGM2L1, VAPB,
MTRNR2L7, HHIP, PROSER1, TULP3, NXPE3, CLNS1A, PGRMC2, FNDC3B, ADAM9, MT-ND3, CLINT1, MYADM, NFIA, ROCK1, TRPS1, TUT4, SLC30A7, TRIM72, KDM6B, GDPGP1, MTRNR2L13, STRN, PRDM1, PTP4A1, RBM34,
LMBRD1, SMARCA1, BGN, ACSL3, DCBLD2, NDUFAF2, SMC6, SLC7A11, RALA, CHMP4B, MTHFD2P1, WAC, TAF15, TMEM245, RP11-507K12.1, MT-CO3, GOLGA4, PLBD2, SBDS, SRRM1, ZSWIM6, USP7, BPNT2, ZNF652, SULT1B1,
RTN4, TEX101, DCK, PCNX2, PTPN12, PHF21A, PIK3CB, RALGPS2, ZFP36L1, MEF2A, MAPK1IP1L, RBM7, ENDOD1, UHMK1, SETD7, ANKRD17, CCNK, DAB2, PKN2, MT-ATP8, MT-ND6, SLC39A6, SEL1L, TCEAL4, CCDC186,
HEBP1, LRRC37A, CEBPZOS, EHD2, SLC25A48, CSTB, STRAP, CWC22, MT-CYB, CALD1, APPL1, MT-ND4L, CCSER2, SAR1A, SPOPL, CREBBP, PHC3, SPART, PCDHGA12, SKI, MTND2P28, DNAJC2, WNK1, EIF5B, ZBTB26,
PALLD, KLLN, AFF4, SLK, TPP1, RTF1, TGOLN2, ARL10, YWHAG, EFR3B, SYCP3, PCNP, HIPK2, HELZ, TCAF1, PPM1N, EEA1, DHX29, MAN1A2, FAM111B, MT-ND2, SEC24A, HEG1, TMED7, PRPF40A

Gene set: Hpaecs Bmpr2 Demonstrate Adalox5 GSE133749 4
Study: GSE133749
